Organism: Rattus norvegicus
Source: Enrichr library DrugMatrix
Set type: genes differentially expressed in rat or human cells and tissues after a compound
Resource: https://ntp.niehs.nih.gov/drugmatrix/

Up-regulated or higher (295):
Aadac, Abcb11, Abhd14b, Acaa1b, Acaa2, Acsl4, Adi1, Adora1, Agl, Akr1c3, Akr7a3, Alb, Amacr, Anapc2, Ankrd13c, Apoa1, Apoa2, Apoa5, Apoe, Araf, Arf4, Arf5, Arg1, Arhgap8, Asgr1,
Asgr2, Tat, Atp5f1a, Atp5f1d, Atp5mc1, Atp6ap2, Atp6v0b, Atp6v1f, Baat, Banf1, Bcas2, Bcl7c, Bola1, Bri3, Bsg, Btf3, C1qa, C5h1orf210, Ca3, Calm3, Capn15, Carhsp1, Cavin3, Cd3d, Cd63,
Cdh1, Cdo1, Cert1, Ces1c, Churc1, Cisd1, Cldn3, Clec4f, Clpx, Clta, Cmbl, Col18a1, Copb2, Cops9, Cox14, Cox7a2l, Cp, Cpeb4, Cpt1a, Crym, Cstb, Cux1-ps1, Cxcl1, Cyb5a, Cyp2c6,
Cyp4f6, D2hgdh, Dapk1, Decr1, Dnaja2, Dpys, Dram2, Dusp7, Echs1, Eef2k, Ei24, Eif4ebp1, Emc3, Ephx1, Eps8l2, Faap24, Fabp7, Fahd1, Farsb, Fbxo9, Fth1, Gc, Gchfr, Gck, Gjb1,
Gk, Glmp, Glod5, Glul, Glyatl2, Grhpr, Grpel1, Gsr, Gsta2, Gstm1, Gsta3, Gstp1, Gstt3, Haao, Hacl1, Hadh, Hadhb, Hao2, Herpud1, Hexa, Hhex, Hmga2, Hsd17b2, HSD3B, Hspa4, Hspe1,
Ibsp, Id3, Inhbe, Inmt, Isoc2b, Itih3, Itih4, Jade1, Kcnt1, Kdelr1, Kgd4, Klc4, Klkb1, Kmt2b, Lage3, Lamtor1, Lamtor2, Larp4b, Lgals8, Lrp11, Lsm5, Lsr, Lyplal1, Lyve1, Macrod1,
Maf, Mag, Map2k5, Map3k12, Mat2b, Mbl1, Mdh2, Mgat3, Mgmt, Mob4, Mpst, Mrpl14, Mrpl28, Mrpl43, Mrpl9, Mrps30, Ndufa5, Ndufb8, Ndufs2, Nfe2l2, Ninj1, Nipsnap1, Nipsnap3a, Nlgn2, Npc2,
Npm1, Nptxr, Nqo1, Nr0b2, Nr1h4, Nubp1, Nudt14, Nupr1, Orm1, Osgin1, Pacc1, Pacsin3, Pbld1, Pcbp1, Pck1, Pemt, Pfdn1, Pfdn5, Pgrmc1, Pgrmc2, Plau, Plbd2, Plekhb1, Pnrc2, Pc,
Pold4, Pole4, Pon2, Pop5, Popdc2, Ppp1cb, Ppp2r1b, Proc, Prph, Psenen, Psma2, Psmd3, Ptpa, Ptpra, Rab5if, Rad23b, Rbis, Rbp1, Rmnd1, Rnase4, Rnf128, Rpe65, Rpl10, Rpl18, Rpl39,
Rps10, Rps17, Rpsa, Sar1b, Sars1, Sc5d, Scn4a, Sdf2l1, Selenof, Selenoh, Sephs2, Serpina10, Serpind1, Sert1, Sft2d1, Shisa5, Shmt2, Slc19a2, Slc22a1, Slc22a18, Slc27a2, Slc38a3, Slc6a13, Slco2b1, Smad5,
Smim14, Snrnp25, Sod1, Sorbs1, Spp2, Ssna1, Stap2, Stip1, Stmp1, Stradb, Sub1, Sult1a1, Sult1e1, Sult2a1, Tacr1, Tbca, Timm10, Timm8a1, Tm4sf4, Tmem134, Tmem14c, Tmem256, Tnfaip1, Tns1, Tpt1,
Trappc6a, Tuba1b, Txn1, Txndc12, Ubl3, Ugdh, UGT1A6, Ugt2b15, Use1, Vegfa, Vps29, Wbp2, Xirp1, Ybx3, Zfand6, Zfhx4, Zfp36l1, Zfp36l2, Zwint

Down-regulated or lower (305):
A2m, Abat, Abcc2, Abcc6, Abhd8, Abi1, Acadl, Acadvl, Acat1, Acly, Acox2, Acsl1, Acsl3, Acsm2, Acss2, Adh1c, Adipor2, Adora3, Adtrp, Ahcy, Aif1, Ak3, Akr1a1, Alcam, Ang,
Aox1, Apcs, Apoc1, As3mt, Asic3, Atp13a1, Atp2b1, Atp5f1c, Atp5mc2, Atp5mc3, Avpr1a, Bckdhb, Bkgd, Bnip1, Bnip3l, C13h1orf115, C18h18orf32, C3, C4bpb, C5l1, Canx, Cbs, Ccdc47, Ccnl1, Cd302,
Cdc50a, Cdh17, Cdkn1a, CES5, Cideb, Comt, Cope, Copz1, Cox7b, Cpb2, Cpn1, Csde1, Ctsf, Ctsh, Cxcl12, Cyp1a2, Cyp2c11, Cyp2c22, Cyp2e1, Cyp51, Cyp7a1, Ddc, Dgat2, Dnajc9, Dus1l,
Dusp2, Ebp, Ebpl, Eef1b2, Eif2b4, Eif5, Eif5b-ps1, Enpp2, Enpp3, Esd, Etf1, Etfb, Ethe1, Fabp1, Fads1, Fahd2a, Fam120a, Fam162a, Fasn, Fbxw5, Fdft1, Fetub, Fgb, Fmo1, Ftcd,
Furin, G6pc1, Gbe1, Gckr, Ghdc, Gnmt, Gnpnat1, Gpm6a, Hbs1l, Hmgn1, Hnrnpk, Hp, Hrg, Hspa5, Hspa8, Idi1, Il6r, Insig2, Irf2bpl, Isca2, Itm2c, Katnbl1, Kcna2, Kctd6, Pnp,
Lamp2, Laptm4b, Lcat, Ldhd, Lhpp, Lipc, Ltap1, Lypla1, Mal2, Marchf6, Mat1a, Mgat2, Mgst1, Minpp1, Mpc1, Mpp1, Mrpl15, Mrpl17, Mrpl30, Mrps14, Msrb1, Mst1, Mtch2, Mvd, Mxd4,
Myd88, Myo1b, Nap1l4, Ndufa3, Ndufb10, Ndufb11, Ndufb5, Ndufv2, Nfatc4, Nfib, Nnt, Nob1, Nomo1, Nrep, Nsdhl, Nsmaf, Nsun2, Nt5e, Nudt4, Os9, Otc, P4hb, Pabir1, Pah, Park7,
Paxx, Pccb, Pdia3, Pdia4, Pecr, Pfkfb1, Pgap6, Pigr, Pitpnb, Pkdcc, Plaat3, Plbd1, Plg, Plpp3, Pmpca, Pmvk, Pon1, Ppm1b, Ppp1r3c, Prdx1, Prdx2, Prkd3, Prodh1, Prodh2, Psma4,
Psma5, Psmb3, Psmb7, Psmc2, Psmd4, Psme4, Psmg1, Pts, Pttg1ip, Puf60, Pxmp2, Pxmp4, Rab29, Rai14, Rarres2, Rbm8a, Rdh11, Reln, Retsat, RGD1309362, RGD1561181, RGD1565157, Rnaset2, Rnf10, Rnf103,
Rpl10a, Rpl23, Rpl32, Rpl6, Rps11, Rps15, Rps19, Rps20, Rps3a, Rps6, Rps8, Rrp7a, RT1-Da, S100b, Sdc2, Sdf4, Sdhb, Sec11c, Selenop, Serp1, Serpina3c, Serpina3m, Serpina3n, Serpini2, Sfr1,
Slc34a2, Slc35f5, Slc37a4, Slpi, Smpd1, Snw1, Sparc, Spcs3, Sptbn1, Srd5a1, Ssr3, Stac3, SULT1C1, Sumo3, Tfrc, Timm23, Tln2, Tm9sf2, Tmcc2, Tmed2, Tmed7, Tmed9, Tmem176a, Tmem205, Tnfrsf9,
Tollip, Tomm22, Tram1, Tsc22d1, Tsku, Tst, Ttc13, Ttn, Tubb4b, Ubqln1, Ugp2, Unc5a, Upb1, Uqcc2, Uqcrc2, Uqcrh, Urah, Urod, Uso1, Vamp4, Vdac3, Vkorc1, Vps51, Vtn, Wfdc2,
Wsb2, Ybx1, Zc3h15-ps3, Zfp260, Zfp469

Gene list: Procarbazine-54 mg/kg in Water-Rat-Liver-1d
